Organism: Homo sapiens
Source: Enrichr library Old CMAP
Set type: genes differentially expressed after treatment with a drug or compound
Resource: http://www.broadinstitute.org/cmap/

Up-regulated or higher (100):
TNFSF15, CYP2A6, MCCC2, RBL2, EPS8L1, RFX2, TRIM14, TTLL4, PTPRN2, ZNF467, PCDHB13, ADAM2, AP1S1, IL36RN, PIP5K1A, NOP16, STMN4, ZNF609, H2AJ, CD47, STK4, SREK1IP1, ITPR1, MDFI, MAPK8IP2,
CDKL3, IKBKB, CCDC88C, CTTN, TANC2, PACS1, OR1G1, GPR17, TRIM29, ADCY1, GAL3ST4, TAF9B, FN1, MFNG, NDUFA5, R3HCC1L, RHOBTB3, CHM, MAP3K12, LDLRAD4, BTG3, IGL, ZNF197, KLK13, KCTD14,
KDELR3, ABL2, CLDN15, TDRKH, OR7E156P, GSTA3, ATP8B2, NT5M, PDLIM5, ZER1, SYCP2, CYP2B7P, SEMA4D, KLK10, ST20, MMP14, CROCC, ALG12, GLS2, SULT1B1, COX11, CSF1R, PDE4DIP, IL6ST, CALD1,
CASP8, RAD23B, LRP1, MCC, NAB1, ZBTB7A, SOCS3, STS, CCL20, GREM1, MAGOH2P, TACC1, PLCL2, MAP4K5, SARM1, RGS4, GIT1, NOL12, HOXB5, BAX, HOXC11, NUP214, HIPK1, TIAM1, EZH1

Down-regulated or lower (100):
ASPSCR1 HYMAI FAH PPP1R3C CNIH3 TRAPPC2 MATN3 TMEM183A CD70 ASNSD1 KIAA0513 NDRG4 KLC2 BCAS3 TLE5 PPBP TH SRGAP2 DHX35 NUDT2 RCBTB2 DEAF1 PANX1 RPS6KB2 EGLN2
C6orf47 EEF2KMT ODF2 UGGT1 RAD54L2 KIAA0894 SPEG SMG9 REPS2 ABCC5 HOXC10 GNAZ ANKRD40 RHOB ST3GAL5 NID2 NRSN2 PRKAA2 XPNPEP3 FKBP1B EDC4 UBQLN4 LYPLA2P1 LIN37 STEEP1
HINFP THBS3 AAAS TAGLN KYAT1 OLFML3 LOC171220 MED4 HAUS6 HSD17B7 GFPT2 CSGALNACT1 ZNF134 NOD1 PRICKLE3 LZTR1 EOGT SEC22A MAP9 LNPEP CA5BP1 PCSK7 MPDU1 PDSS2 CEBPG
ZMAT5 PRRG2 ZNF32 S100A14 IL17RA ACADSB FANCC KLHL3 TMEM254 TXLNG AGO3 PPP1R9A MANSC1 ATG7 EPHX2 ADAM15 MCM3AP-AS1 ZNF34 VWA1 MPI STK25 CRELD1 FGGY SLC17A5 CAMTA2

Gene set: ornidazole-2109
